Organism: Homo sapiens
Source: Harmonizome dataset GEO Signatures of Differentially Expressed Genes for Gene Perturbations
Set type: gene perturbation
Association: gene-gene associations by differential expression of gene A following perturbation of gene B
Measurement: gene expression by microarray

Increased expression (209):
LOC101927884, DCP2, ARSI, JAG1, TTC36, ANKRD20A5P, SLC7A11, USP32P2, NGFR, HIVEP1, AMN1, SMURF2, RTBDN, NECTIN4, EPHA2, TERB1, PRSS54, OBP2A, TAF1A-AS1, CKAP2L, ALG10B, KIF4A, GNAI1, FGL1, FAM50B,
KRTAP2-4, GEM, HAND2, SLC5A3, LINC00623, CTSV, CLEC12B, CKS1B, HTR3C, ANKRD46, TFAP2D, WDR74, FLJ42351, LOC653160, TNFRSF10D, DUSP6, NAGS, ADAM19, SLC2A3, TAGAP, TGFBR3, RSPH9, SLC2A1, CYP2F1, ARG2,
MFAP2, KRT15, TPH2, TFPI2, ZNF804A, S100A4, IL11, SH2D4B, TRAF3IP3, DISP3, CABP4, LINC00892, CWF19L2, CRLF3, NEUROG2, TRDN, BICDL2, TAF5, CD40LG, PLAGL2, RPA4, KIF21B, TMC7, CHRNA2, UCP3,
ATF5, SCML1, HES7, DUSP5, GK, GLI2, EGR1, SLC5A5, KLHL15, KCNJ10, AANAT, TSPAN5, SMAGP, IER3, SMOX, TREML2, LOC101929084, MAGEC2, TXNIP, SLC6A14, GPRC5A, IL36A, RNF139-DT, FZD5, MIR7-3HG,
TRAV12-2, VAC14-AS1, WFDC2, OTUD3, RIT1, LINC01102, PAX6, RGS16, BEST1, MLC1, NEMP1, PWP2, FST, VGLL2, MATN3, GPAT3, HRH1, RBM24, PBOV1, TBCCD1, SGPP1, TAGLN3, MMP3, RXFP2, SRXN1,
LOC441528, SPSB4, PTGFR, LOC101928961, FHOD3, LOC101929260, DSG4, OCA2, CNP, DLEU7, SPI1, NDRG4, H1-4, CDKN2B, FLJ25758, PRDM8, TUBD1, STAC, LOC101929406, CCNE2, RCC2, CENPQ, DLGAP1-AS2, HK1, KCNJ11,
SSTR5, LOC283887, ARHGAP19, WEE1, ROCK2, MLLT11, B4GALT6, CAPN5, COL4A3, KDM7A, SLC4A11, ACTA1, PLA2G3, ADCY4, ZNF600, PRF1, AICDA, GK3, COL17A1, CIAO1, YRDC, HRK, GPN3, NXPH4, TBX4,
TET1, ASCL3, PRRT3, TCF21, SLC51B, ARHGEF3, LOC100270804, MRPS6, SLC5A8, TYRO3, CD2, YOD1, DDC-AS1, AGR3, KCNG2, LINC00326, ZNF345, NKPD1, EMX2, PMAIP1, GPR15, TSPYL3, VPS37B, ZNF467, IGFBP2,
CCL11, SLC28A2, OPTC, GALR3, KCNJ5, IL27, ABHD5, GPR31, CDC23

Decreased expression (270):
DNAH6, OPLAH, MUC16, CETN2, RFPL3, ALDH4A1, QPCT, SNHG28, JPT1, TOGARAM1, SLC25A20, NFKBIZ, AKTIP, NPLOC4, TDO2, MON1A, RBP5, VMA22, LINC00908, MTTP, RHOA, LOC100130856, CTNNA2, TBC1D27P, PRR18,
STX1B, CTSF, GPD2, PRODH2, PNOC, FIRRE, PP13439, UBE2E2-DT, LOC101929717, RBM12B-AS1, WFDC6, PSMG1, DGAT1, SULT2A1, SPAG11B, LOC100507642, TMEM37, MT1E, CYS1, PIP5K1C, GCDH, UCP2, CRYBA1, LOC338963, ABCC6P1,
CHST9, LOC339874, SLC2A4, SNAP47, PDZK1, ZMAT4, FMR1, HABP2, TELO2, GPC4, ANKRD52, MON1B, PGAM1, RBKS, GYS1, CYRIB, ARMH1, BTBD2, LIM2, MICAL2, OLFM3, LLGL2, BOD1, DGCR7, KIAA0319L,
KRT35, LOC221946, PIGZ, NGEF, TMEM141, TDRD5, C1QTNF6, MAK16, LOC100507201, BTBD1, HOXC10, PHKA1-AS1, AKR1D1, LGALS2, RPS6KA1, RPL12, TMEM11, COBL, UNC45A, MTMR9LP, LOX, LOC101928280, CBARP, KIRREL3-AS2, STON1,
SLC30A3, OR4D2, SPNS1, KRT77, KLRG2, FAM229B, RLN1, ALDH8A1, LINC01003, NHERF1, P4HA3, IVD, PANK3, LBX2-AS1, LOC283728, IQCF4P, ATG9A, TWIST2, SLC2A6, LOC254028, UPK3A, MGRN1, CPPED1, ARHGEF37, COL6A5,
RETREG2, DNASE1L1, LOC284865, AQP4, CCDC17, LCN15, KLHL30-AS1, H3C10, CIDEB, NRROS, EHHADH, REEP3, SNORA65, TMEM150A, A1CF, ATP2C2, NYAP2, RPS27, ZG16B, CYP3A5, CDH1, GJB1, SLC39A4, RIPK2, MSH4,
MYD88, CLU, ATG2A, FNDC4, VNN1, SPATA2, ZNF542P, MUC5AC, LOC643549, KIF19, HMG20B, BCL7B, LOC51145, DHRS9, SEPHS2, TIGD2, FAM220A, BLOC1S4, PTGDS, SMIM24, RIPOR2, COQ10A, PLAC8, ARMC3, ATL1,
LSS, FAM13A-AS1, LOC100128840, LOC101929164, DBNDD1, TPD52L1, DIO1, TTR, PTOV1-AS1, PCYT1B, G6PD, GLCE, ATP1A3, ZC3H4, GRAMD1B, RGP1, LOC100287221, KIAA0087, OMP, HOGA1, CPN2, DHRS3, SERPINC1, CCR6, SHISA9,
SOAT2, SLC45A1, GPAM, CXXC4, ERP27, RAB5C, SOX3, ATOH1, REEP6, SERPINA6, PRLHR, ASB13, LINC01123, MYH9, TMED6, ATP4B, NHLH2, PAMR1, GLYATL1, MMP26, CAPNS1, TLX2, AFAP1L2, H3C12, MPPE1,
KRCC1, LOC101929196, BPIFA4P, SLC30A10, CLIC3, HCFC1R1, GRIK4, SYNC, MXI1, NETO2, ZDHHC23, RYR3, PCGF5, LINC00839, TMEM64, MS4A7, HYAL1, TEC, KCTD11, PHYH, ARMC7, ART4, TCTA, EIPR1, LEAP2,
HHIPL1, OR5P2, LL0XNC01-116E7.2, NINJ1, SNX15, SUMF1, TXNDC2, GIPC2, CPXM2, SLC7A9, LOC147004, LPAL2, LINC00708, LAT2, SAA4, GSDME, ESYT1, CSK, MOSPD3, GHSR

Set: HNF4A_KD_GSE29084_694_human_HepG2 cells
Study: GSE29084
Link: http://www.ncbi.nlm.nih.gov/geo/query/acc.cgi?acc=GSE29084
